butein
Homo sapiens, Harmonizome dataset LINCS L1000 CMAP Chemical Perturbation Consensus Signatures

A chalcone that is (E)-chalcone bearing four additional hydroxy substituents at positions 2', 3, 4 and 4'. (Chemical Entities of Biological Interest Ontology, CHEBI_3237)

Set type: small molecule perturbation
Association: gene-small molecule associations by differential expression of gene following small molecule perturbation
Measurement: gene expression by L1000 assay

Increased expression (1):
- HMOX1 (heme oxygenase 1)
